Organism: Homo sapiens
Source: Enrichr library LINCS L1000 Chem Pert
Set type: genes differentially expressed after treatment with a drug or compound
Resource: https://clue.io/

Up-regulated or higher (83):
FRZB, XPNPEP1, ISG20, CTSL, CHI3L1, GOLT1B, IGHM, NQO1, AOC1, BEX1, IL1R2, IGKV1-5, HTATIP2, ME1, EMP1, STEAP1, AKR1C2, CHAC1, HMOX1, POU2AF1, FOSL1, SMOX, DDX21, PPP1R15A, MXI1,
TRD, MAFF, TNFAIP6, RND3, IER5, PHLDA1, AKR1B10, STC1, IGKC, AKR1C1, AZGP1, SLC6A8, CXCL13, HBEGF, HSPA6, ALAS2, SLC7A11, UCHL1, BAG3, GUSBP11, FABP7, ALDH3A1, IGLV2-23, SAT1, LMO3,
IGLL3P, AKAP8L, H2BC12L, KYNU, SQSTM1, COQ8A, IGL, PDZD8, GDF15, IGF2BP2, ATP1A2, ADGRL2, IGHD, SELENOP, EDN3, SERPING1, ECM1, IFRD1, PPBP, IGKV4-1, PLPP3, EIF5, GPM6B, MYO10, CBR3,
CYP1B1, GLRX, CHMP1B, NPL, COL6A2, H2BC12, IGLJ3, XIST

Down-regulated or lower (57):
LAMB1, TGM2, FBXO21, OLFM4, PTGIS, COL11A1, DTX4, BACE2, PLAC8, ABAT, PCP4, CLIC3, TMT1A, PTGER4, PBX1, KCTD12, TSPAN12, MAGEA6, FOLR1, THBS2, RHOB, TFPI2, JUP, LY6E, PLAT,
NEDD9, TUSC3, MAGEA12, PCLAF, KRT19, KIF20A, PLAAT3, THAP11, NHERF1, CNN3, PEG10, PAPSS2, RPS4Y1, MN1, ZNF185, TNFSF10, HSPB1, BST2, ST6GALNAC2, PLAAT4, KRT17, PCCB, VTCN1, NRIP1, SORL1,
RAB31, SOX4, RBPMS, AMIGO2, MAGEA3, CD24, IGFBP5

Gene set: LJP006 BT20 24H-withaferin-a-1.11
